Organism: Homo sapiens
Source: BioGRID ORCS
Library: Avana (CRISPRn, knockout, Cas9)
Format: Pool, negative selection
Genes scored: 17670
Analysis: CERES
Hit criterion: Score.2 (FDR) < 0.05
Study: Meyers RM (2017), PMID 29083409

Hits (2128):
RAN, POLR2L, PSMB3, RPL12, EEF2, SNRPD1, PSMA6, RFC3, CDC45, PSMD14, GINS2, ESPL1, YARS1, SARS1, PHF5A, PSMA1, FARSB, ANKLE2, PSMD7, RPL37, KPNB1, TBC1D3C, POLD3, PSMB5, EIF2S1,
RPL23, POLR2E, YRDC, DTYMK, LSM2, SNRPB, SF3A1, CCT3, SS18L2, MED30, OSGEP, SNRPF, UBTF, CDK7, WDR82, CHAF1B, RNGTT, MMS22L, COPB1, RUVBL1, CDC123, KIF11, RPS20, POLR1C, SAE1,
DONSON, LRR1, DDX49, VCP, SMU1, NIP7, LUC7L3, CDC16, POLR2J, SF3A2, VPS25, ATP6V1B2, PRPF19, ATP6V1F, ATP6V0C, PSMA3, AIRIM, SNRNP200, INTS11, MARS2, TRMT112, UTP15, SPC24, RPS11, CDCA8,
TARS1, SOD1, CIAO1, EARS2, DNAJC17, PDRG1, DBR1, UTP4, POLR3A, PRPF8, BRF2, SNRPA1, LYRM4, TSR1, DPAGT1, RRM2, TOP2A, PPWD1, POP5, ETF1, XAB2, PELP1, WDR18, PUF60, TXNL4A,
EIF2B3, RPL11, SNRNP25, RBM22, KARS1, BUB3, RPS29, RFC2, AARS1, UBL5, SNAPC1, LTO1, SF1, MAK16, PMPCA, RPL4, RNPC3, WEE1, HNRNPK, WDR43, RPL7, MYC, DDB1, NEDD1, SNAPC5,
MRPL21, INTS9, PSMA2, PCNA, DYNLRB1, BUD31, POLR2A, PRMT1, CIAO3, SF3B4, CLNS1A, URB1, NEDD8, CDC5L, ORC6, RUVBL2, MIS18A, RPS6, PSMA4, PAFAH1B1, PRPF31, SRSF2, RRM1, CNOT3, RPS16,
SRBD1, RPL14, TUBB, POLR1A, BIRC5, FAU, MASTL, RPS9, RCC1, GINS1, RPL19, PDCD2, POLR3K, POLR3H, ZMAT2, MED11, AURKB, COPS5, NCBP2, RPLP2, CHEK1, SF3B5, TIMM10, SNRPD2, TBC1D3H,
BUB1B, TXN, POLG, XRCC6, LONP1, YJU2, ATP6V1A, CCT4, CDC20, PRELID1, DDX54, AFG2B, HAUS1, RPL18, TIMELESS, NUDT21, DHX37, XPO1, RACGAP1, RPA1, RPL27, ALDOA, CENPN, NPLOC4, RPS15A,
COPG1, MVK, DNAJC9, COPB2, EIF3CL, RAE1, COPS6, RPL3, RRP12, MCM5, NOP58, WDR55, ISCU, ANAPC11, SBNO1, DUT, POLE, CDC23, CDC27, GPN2, TAMM41, TRNT1, PSMA7, SPOUT1, PSMB4,
PFDN2, SEC13, NARS1, CYC1, TAF1C, SUPT6H, DTL, CPSF1, BUD23, NMD3, ELOB, PCBP2, MTREX, MED8, DCLRE1B, CDT1, CDK1, EXOSC8, MRPS23, POLR2I, CWC22, FOXD4, ZPR1, NELFB, FBL,
POLR2B, RPL24, MCM7, ACTL6A, NCAPD3, ALG11, PSMA5, USP5, ARMC7, CHMP2A, U2AF1, MARS1, MRPL33, RPL10A, NOL10, NCBP1, NUP43, SMC2, EIF1AD, NOP56, RPL9, MRPS6, TAF6, TINF2, CRNKL1,
CDAN1, MTBP, TUT1, HYOU1, NUP93, RPL32, RSL1D1, SF3B3, HAUS5, YARS2, DDX55, SRSF7, NAA50, CENPK, TTC27, EIF4A1, MCM2, RPP21, XRN2, NDUFS5, MRPL41, THAP1, PLK1, DDX41, GEMIN5,
WDR74, SUPT5H, SDE2, UBE2N, TCP1, TFAM, HSPA9, ATP1A1, POLR2D, CTCF, RPS13, CHMP6, IMP4, MRPL39, NOP2, GGPS1, RSL24D1, TRAPPC3, MTOR, GPN1, CPSF4, DDX56, RPA3, PWP2, CDC7,
RACK1, NCAPG, QARS1, RAD9A, SLU7, CRCP, GUK1, PCBP1, CYCS, GTF2A2, ATP2A2, USP36, UBE2M, ZBTB11, MRPS11, SNU13, NOP10, LSM8, CENATAC, TRRAP, ARL2, PSMB6, SNW1, DCTN5, TBCB,
RABGGTA, ANAPC4, CSNK2B, ISY1, PRPF6, RABGGTB, DHDDS, DDX10, RBM8A, NIFK, PRPF38A, LRPPRC, MIS18BP1, TONSL, NDOR1, POLR2C, METTL16, SNRPE, TRIAP1, SFPQ, SSU72, RPL37A, CTNNBL1, CLP1, RPTOR,
GTF3A, INCENP, PRMT5, MRPL49, ECD, IPO7, SAP30BP, CENPW, RPL18A, IMP3, MRPS21, TUBGCP2, SBDS, SRSF3, NUS1, HIRA, NDUFA8, PSMG4, TOMM22, PET117, PMPCB, NCAPG2, NUP85, DYNC1I2, RPL17,
RPAIN, RPLP0, NACA, CCND1, ZNHIT2, NOL9, PRIM1, THOC7, DHX8, CCT2, ADSL, ELP6, RRS1, POLE2, EIF3G, NCAPH2, YKT6, TUBG1, RPS12, INTS3, CAPZB, ERH, PSMD13, NSF, ZNF217,
RPS8, LSM3, OIP5, CFAP298, RPA2, WDR77, GAPDH, SNRPC, MDN1, PPP2CA, IARS1, PRC1, RPL8, UBA2, H2BC11, WDR75, HARS1, MRPL18, CHERP, POLR3B, NOL6, LSM7, PPP4C, FEN1, TRAPPC8,
MTPAP, SRFBP1, CARS1, PELO, ANAPC2, MCM4, PPP1R10, EIF3I, NRDE2, HSPE1, GTF2B, SRP54, RBM25, VARS1, TRAIP, RFC5, HINFP, SRSF11, COA7, NDUFS1, PCID2, GSPT1, CDIPT, PRPF38B, SEH1L,
SYS1, PAK1IP1, RPL31, ACTR6, EXOSC2, SNAPC3, PSMD4, RPS3, SSRP1, LARS2, ELP5, RPS17, EXOSC6, IARS2, ELL, PGS1, EIF3E, ATP6V0B, HARS2, NUTF2, INTS4, POLR3F, EXOSC4, POLR1B, ECT2,
UTP20, ILF3, RPS27A, BRIX1, CSTF1, MNAT1, MRPL15, CPSF2, SASS6, SYMPK, COPZ1, CUL1, EIF5, PSMC5, TRAPPC4, ALG2, NDC80, EIF4A3, CDC6, MRPS12, EIF3A, MAD2L2, NDUFC2, UQCRC2, MRPL10,
WARS1, PRELID3B, NFS1, DHX33, RAD51D, FNTB, HMGCS1, MTG2, DHX15, CDK9, RBM39, INTS1, MRPL43, DDX42, RBM17, SETD1A, SRP14, HSD17B12, DYNC1H1, METTL17, RPL7A, NAA15, POLA2, EIF2B1, WDR1,
TARS2, POLR1E, RPL5, SUPV3L1, PIK3C3, POLR1H, PABPC1, KANSL3, PPP1R8, MRTO4, HNRNPM, EXOSC5, COPA, NDUFA11, ATP6V1G1, NLE1, NOB1, CINP, HNRNPL, COPS3, CSE1L, BYSL, PMF1, TANGO6, RPAP1,
MRPL53, RPL27A, PAM16, PTPMT1, GTF2E1, BANF1, PSMC3, MRPS24, RBM48, PLK4, PSMD1, RPS25, VMA22, UPF1, GET1, SEC61A1, WDR12, RPL35, RPS24, PPAN, KRABD5, PHB2, AHCY, RAD21, MMS19,
PTCD3, ABCE1, UBC, NMT1, CHAF1A, TTI1, CKAP5, UQCRFS1, RPS19, KRR1, PSMD3, RPS18, ATP5F1B, DMAP1, GTF3C6, WBP11, TRAPPC1, GPN3, PHB1, SART3, MED22, SON, RPP40, CDC37, ZNF830,
ZMAT5, RBBP8, SNAPC2, ZNHIT3, INTS5, MRM2, CLTC, SRRM1, POLR2K, MRPL57, NOC3L, NOC4L, MED17, WDR5, UBE2I, TAF7, MICOS10, SYF2, GARS1, TICRR, CDK4, PRPF4, H3C15, MRPL14, SHQ1,
VMA12, WDR3, SNRNP35, SNRNP70, PRORP, POLD1, TOMM40, IK, TNPO3, DAD1, SAP18, AFG3L2, ACTR1A, RTCB, LSG1, EFTUD2, DDX24, AURKA, MRPL4, SPC25, DHPS, GNL2, TMA16, GEMIN6, TOE1,
MRPS5, GRWD1, SEPHS2, SDHD, LETM1, HNRNPC, CHCHD4, DNM1L, U2AF2, ZNF559, NDUFS8, VARS2, EIF2B2, TEX10, NDUFAF3, RPF2, ATP5F1E, CNIH4, MCM6, RMP64, FARS2, WDR73, COPS4, ISCA2, RNMT,
XRCC3, DDX47, NOP14, SLC39A7, ACTR8, RPL13, MVD, ATP5ME, GLRX5, GTPBP4, SLC25A19, CENPA, TMEM258, CHD4, CHTF8, PKMYT1, SDHB, RPS15, SCFD1, CIAO2B, CENPP, MRPS18B, EIF3B, RPL38, SNRPD3,
TPR, NDUFB9, WDHD1, EIF6, POLR2G, ANKRD20A2P, COX7C, TPX2, PSMD6, CCT5, NXF1, ATP5F1D, IPO9, DDX11, TUBGCP5, PPA1, GET3, NAE1, MRPL32, PABPN1, THG1L, AGAP6, RPS28, MRPS34, PSMC6,
ELP3, RANGAP1, NOP16, NAPA, VPS41, RBM19, MRPL12, FDXR, HDAC3, NUP133, TTC4, RPN1, CHMP5, COX6C, DARS1, NUP205, AQR, SOD2, SF3B1, ERCC2, URI1, HYPK, SSBP1, PDCD11, TOPBP1,
NELFA, ELP1, BCS1L, NSMCE1, KRI1, MFAP1, PWP1, ARCN1, SENP6, UBE2D3, UQCRH, SRSF1, GRPEL1, PAF1, SF3A3, MRPS14, MRPS35, SARS2, NVL, CDCA5, NUF2, UFD1, TEDC1, NOP9, MED1,
RPL15, PKM, EXOSC10, NCAPD2, KIF23, TTK, NHP2, TARDBP, CHCHD1, CCNA2, ILF2, GTF2H4, LIPT1, MRPL16, TOP3A, CCNH, NDUFA6, TBCD, VPS28, ICE1, TUBGCP3, QRSL1, DOHH, EBNA1BP2, AARS2,
EP400, CACTIN, TUBGCP4, EIF3D, PTPN23, ARIH1, TIMM44, PARS2, RGPD6, RRN3, DDX51, PGD, UBA3, TTF2, CMTR1, PSMD2, YEATS4, TMED7, PSMB2, CCT6A, SLC7A6OS, DCTN6, PI4KA, JAZF1, VPS13D,
HSPA5, SF3B2, RAD51, ORC1, RARS2, SNF8, SMG6, NAT10, ST20-MTHFS, BMS1, RBM28, RTTN, SMG1, PES1, GINS3, STX18, NSUN4, SNAPC4, MRPL28, RPE, USP7, MAT2A, BORA, MRPS16, RBBP4,
SNRPG, H2BC14, ANKRD49, UROD, CIAPIN1, REV3L, BRAT1, TRAPPC11, GBF1, GPS1, SMC4, RPS3A, NDUFB3, GFM1, POT1, SLC25A26, RBBP5, MRPL35, PFDN6, RPLP1, BRD4, ATP6V1E1, GINS4, TTI2, UBR4,
NOA1, RCC1L, TAF8, PRPF3, XRCC2, MRPL38, NUP88, MRPL34, MRPL55, POLR2F, HSPD1, RPS14, POLR2H, FASTKD5, MAU2, NSA2, MED6, SMC3, EIF2B4, PCF11, USPL1, RMI1, TRIT1, TIMM17A, MYBBP1A,
H2BC13, PLRG1, TFB1M, TELO2, MGAT1, MRPS22, SLC25A3, PSMD11, NRBP1, FARSA, HJURP, DPH3, NDUFA10, SNIP1, TIPIN, HEATR1, KIN, RPL23A, SDHA, RFT1, PLA2G10, NDUFB4, EEF1A1, MCM3, PNKP,
UTP3, NDUFB6, U2SURP, RAD17, COPE, MRPS7, CEBPZ, STX5, COX5B, MCM3AP, THOC5, TIMM13, HSCB, ROMO1, POLR1F, ALG14, RRP1, CPSF3, UTP18, YBX1, TAF1B, ELAC2, SNRNP27, NABP2, MRPS26,
ANAPC1, SKA3, MRPL13, RPL26, H2AX, UBE2L3, MRPL23, COG3, NDUFA2, PDE12, SEC61G, POLRMT, CCDC174, GNL3, NOTCH2NLA, MRPL27, RPS2, ESS2, ZC3H18, BOP1, COQ4, PYROXD1, NUP160, NRF1, NDUFB10,
SRP72, COA6, MRPS25, MDM2, EWSR1, RBM4, SUPT16H, MRPL45, POTEG, TOP1, IPO13, SPRTN, LSM6, MRPS10, GTF2A1, KAT8, ZNF574, LENG8, OGDH, MFN2, EIF3M, MPHOSPH10, RPUSD4, MEPCE, SPCS3,
ATR, DDX23, NPAT, ACTR2, TBCA, GRSF1, HAUS6, SRP19, PSMC2, MED4, PHAX, DNAJA3, PSMG3, TRNAU1AP, OTOP1, CRLS1, EIF5A, KIDINS220, MIPEP, NOPCHAP1, LARS1, EIF4B, GMPS, TBL3, MRPL46,
SUGP1, PPIL4, GNB1L, SMG5, PPARGC1B, FAM86B1, RIOK1, WDR7, AAMP, ZNF492, TRAPPC5, TFIP11, COASY, TBCC, ARMC5, ANAPC15, USP8, COPS8, RTF2, PRPF40A, TUBE1, SDHAF2, RPS23, REXO2, FCF1,
PDAP1, POLR3E, MRPL2, NCAPH, POLG2, NUP62, HGS, NDUFAF1, SEM1, METTL14, PPP1R12A, RPF1, NDUFAF8, TSPYL5, PIAS4, CCT8, POLR3C, STIL, SGF29, FNTA, COX17, HNRNPU, LRRC37A3, DNM2, NKAPD1,
IBA57, GCN1, BANP, PSMB7, NDUFAB1, TFRC, MRPS27, MRPL40, NUDC, PAXBP1, SMN2, RPL36, ACIN1, DDX18, NDUFB7, DDX6, GGTLC2, KIF14, RBBP6, DSN1, DHX16, SKP2, NELFCD, RBMXL1, LSM4,
SGO1, PDS5A, TERF2, NDUFAF7, SPCS2, BCLAF1, PTCD1, CTDP1, MED18, ISG20L2, METTL3, AQP7, HNRNPH1, FXN, BRF1, TWNK, TFB2M, MTERF4, CENPH, ATP6V1C1, CMPK1, TAF2, UQCRB, EEF1G, GMPPB,
CWF19L2, MRPL20, PSMC1, ANAPC5, RTRAF, NDUFB2, DAP3, WARS2, PSMC4, ESF1, EIF4G1, WRN, TTC1, C1QBP, NAA20, CDC42, UTP11, RPUSD3, GLE1, NDUFS7, HAPSTR1, SPDYE1, CDC73, COG4, LIG1,
GTF2H1, GTF2F2, MRPL3, SDHC, DLD, SMC6, LIAS, ALG1, LTV1, MRPL36, RNF168, NDUFS2, ABCF1, TSG101, NDUFB8, CEP131, RPP30, PNPT1, NSMCE3, THOC3, OPA1, SACM1L, ZC3H8, MED26, GJA3,
ATP5PO, PTAR1, MRPS17, FAM25G, EXOSC7, PPIE, SF3B6, UQCRC1, OR4F4, PSME1, EXOC3, EIF2B5, DNAAF10, NUBP2, FIP1L1, POLR3D, PRKRIP1, CEP192, GALP, IFITM3, NUP155, MRPL22, THOC1, SART1, HMGN2,
ZNG1B, ATP5PB, RCL1, XPO5, CSTF3, KTI12, DIS3, C9orf78, UBAP1, INTS7, PTBP1, ZCRB1, SNUPN, GTF2H2C, HAUS3, EPRS1, TXNL4B, IFITM2, NFYC, PSD4, UPF2, NDUFAF4, SRCAP, ACTR5, BUB1,
POP1, CPSF6, CCDC86, DCTN2, SRRM2, GTF3C2, DDX20, CENPT, RPP14, MLST8, ATF4, ZNF207, FOXRED1, NUDCD3, FDX1, TP53RK, COX19, NOL11, NDUFV2, NDUFB5, MRPS31, PPP2R1A, GFM2, DDX59, CHORDC1,
NUP107, RIOK2, RPS5, SURF6, EIF3H, KLC2, PPIL2, COX4I1, MRPS9, ATP5MF, TRMT5, VMP1, CD2BP2, RPL34, MIS12, URM1, MOCS3, POLD2, MRM3, LINC03124, DCTN3, RAB35, GOLGA6A, CDK2, TSFM,
HMGCR, IPPK, TPT1, NUP98, ATP6V1H, DDX1, SIN3A, BRCA2, RPS7, FAF2, ZNHIT6, DNAJC8, SLC30A9, SRP68, AFG2A, GATC, NUCLEOLIN, RPL6, GTF3C5, NDUFAF6, PSMD12, DNLZ, KCMF1, TMX2, LCE1C,
TGS1, TBP, MED7, DR1, CDC40, MRPS18C, EXOC4, ARFRP1, RNF8, UTP23, PSMB1, TICAM2, TIMM23, PRPF39, EIF4E, MED21, COQ2, GPX4, EIF3F, XRCC5, KAT5, TIMMDC1, ALG1L1P, DDX27, HAMP,
CCNB1, TBC1D3B, XPR1, NHLRC2, SPDL1, GOSR2, PDCD6, VHL, EMC3, TERF1, ELP2, FMC1-LUC7L2, CFDP1, EXOC7, IPO11, TAF1D, ORC5, H3-3A, RPL17-C18orf32, CEP43, TOMM20, CCNK, TIMM9, GEMIN7, MCL1,
NDUFA9, ATRIP, MRPS18A, UQCC1, NBPF3, UTP6, CAMLG, RNF40, RBM18, SRSF10, BRCA1, ERCC3, LSM5, TSEN54, DHX9, TAF5, UBA52, HAUS4, COX5A, SRRT, MRPS2, EEF1B2, COQ7, HSPA14, ZNF335,
RUMY2, RPN2, SNRNP48, TEN1, LSM10, RPL36AL, NUCB1, INS, AGAP5, MRPL47, NUBP1, CWC27, MED29, RPAP2, PNN, RFK, H3C13, CFD, ATP1B3, BARD1, COX15, INTS2, TUBA1C, CTPS1, IPO5,
MED20, MRPL37, MRPL48, BDP1, GLMN, NUDT4, MYO1H, GEMIN4, MRE11, NOL12, MTG1, DDX28, GFER, DENR, SMC5, MRPL17, MTERF3, KDM8, H2BC4, H2AC12, RAD51C, ITGAV, INTS15, KRTAP5-7, DDOST,
NOL7, AHCTF1, RBM14, TADA3, PPP1R11, ATP5F1C, SKP1, MCMBP, NOL8, EEF2KMT, ORC3, SPATA31A6, DPY19L2, NUBPL, NUP214, PALB2, SRP9, VPS35, USP39, ZBTB35, CEP152, DDX46, MED9, RPS21, MRPL9,
GTF3C1, TPRKB, RBM42, TXNRD1, GMNN, NFYB, GTF2E2, DARS2, AP2M1, SUMO2, NAF1, NDUFS3, NPIPA1, XRN1, GTPBP10, NOM1, DLST, MRPL19, ZNG1C, MED10, RNPS1, NFRKB, SENP2, RARS1, WDR70,
SRPRB, YAE1, PYM1, MRPL54, ZWINT, SDAD1, CUL2, NUP153, NOC2L, NAA25, SFSWAP, NAA35, HEMK2, COXFA4, MALSU1, DNAJC11, VPS18, CXXC1, ITPK1, ATP5MG, GOLGA6L6, WDR25, DSCC1, SDC1, NBAS,
INTS14, OR2T3, DHX36, YY1, MED28, RTEL1, RPL7L1, CDK11A, PREB, AURKAIP1, SMNDC1, ACTB, EIF4G2, PPY, SEPSECS, ZNF254, TMSB10, INTS8, DCTN1, CRIPTO, PHF12, CCDC59, TUBD1, PPA2, AKIRIN2,
LIG3, TIPRL, ZNF317, VIRMA, ZNF468, ETFB, ZNF816-ZNF321P, FGF10, RPAP3, TAF10, CNOT9, GOLGA6L1, AASDHPPT, CHTF18, 729574, ARF4, USP37, TPK1, ACAD9, KRTAP4-2, EIF2S2, COG2, MAGOH, CTR9, GRAMD1A,
TPI1, PC, YPEL5, LRRC37B, ZCCHC9, RPL22L1, CBX1, WDR46, PRDM10, EXOSC3, URB2, DMAC1, H2BC3, MOG, KIF18A, AHCYL1, RPL28, FAAP24, POGZ, TSLIG3B, CARS2, MAD2L1, CENPC, DCTN4, TAF6L,
PTPA, TUBB8, CIT, POU5F1B, KANSL1, RNF20, KANSL2, TLN1, FBXO5, ATP5F1A, ACHE, ACTR10, TNNT2, RNF4, ING3, MAN1A2, MTRF1L, PSTK, UQCRQ, INO80B, PRAMEF17, PDE4DIP, CTU2, SINHCAF, RINT1,
UTP25, TRMT10C, CHMP1A, PNO1, THAP11, ANAPC13, ERAL1, RTF1, EIF1, ATP5PF, RPL30, POLR1G, PMVK, PCYT1A, LURAP1L, WNK1, OR11H1, RRP15, MRPL51, ZFR, OR1J1, HOXD13, NOP53, MRPL50, RBAK-RBAKDN,
ARID3A, ADAT2, OR2M3, AP2S1, MTRNR2L8, KCNC3, IYD, ZNF253, USP17L5, CUL3, MRPL30, HAUS8, EXOC1, CYB5R4, EEFSEC, MCAT, UQCR10, EIF2AK4, GOLGA6L10, NUMA1, BHMT2, RPL41, NDUFAF5, TSEN34, CNOT2,
BCL9, SNAP23, TIMM29, TAF4, RFFL, METAP2, UQCC2, MRPS15, KCNK5, NOS1AP, WDR24, YJU2B, MED19, ZBTB17, ANLN, MRPL24, HLA-C, SETDB1, VPS45, GOLGA8K, ANKRD11, KDM2A, EMC7, FRG2, H2BC6,
SEC16A, SAMM50, SLC31A1, RSRC2, EPN3, SLC7A8, WDR48, GTPBP8, VPS51, KEAP1, SCAP, ICE2, C19orf53, TIMM22, TSEN2, SSBP3, TLE3, ZW10, OR7A17, COX10, SRPRA, SNRNP40, RBM33, ZNF692, INTS13,
PPIH, ZNF676, ABHD11, FNBP4, TRUB2, PPP1R15B, OSTC, COG1, MEX3A, SERBP1, NBEAL1, NUP54, ZNF442, WBP1L, GTF2H3, MRGBP, NARS2, OR5K2, PDCD7, SRSF6, PFN1, VPS33A, KNTC1, CPAP, NPIPB6,
ZFP69B, CADM4, EP300, FAM32A, ARGLU1, LSM11, DNMT1, TUBB3, PPP4R2, GTF3C4, SPDYE2, IDH1, MRPS30, OR7D4, MED27, PPAN-P2RY11, RPS27, COG7, COX18, BEND3, CPNE7, ZNHIT1, TSC2, MYBL2, AK6,
PIK3R4, PHF23, CENPS, GTF2I, ITGB7, GYS1, ASNS, H2BC10, RRP9, NSMCE2, COX6B1, RNASEH2A, UBIAD1, TRMT61A, GSDMA, H2AC20, SAP130, MTRNR2L6, VPS29, CENPE, PGAM1, CCAR1, HS6ST1, UNC50, MECR,
BOD1L1, DHX38, ZFP90, KRTAP10-9, TDP2, SET, ZNF763, OR8D1, BUD13, STRN, RNF5, RMND1, NELFE, BCAR1, TIMCC, CHGA, HECTD1, UCHL5, RHOQ, ZNF407, NDUFV1, SCO2, RBX1, OR2T29, RFC4,
OXSM, PDSS2, E4F1, NPIPA5, PPIA, ZNF658, DIMT1, RNF14, SARNP, TEDC2, SYT1, TAF1A, CDCA3, ZNF14, DDX19A, VPS37A, SCO1, RRP7A, RBSN, GSTT2B, RPSA, MRPS28, ARF6, PSMD8, NSL1,
ECSIT, NAMPT, TRPM7, CHMP7, PDCD5, LAMTOR2, OLFML3, GTF3C3, COX11, NGRN, EXOSC9, CYS1, CNN2, TRMT6, ANKS6, ZFP1, INTS6, MTRNR2L1, FOXK1, RPS19BP1, STARD7, COA3, TRIM49C, SETD1B, CPOX,
DIDO1, SLC9B1, RFC1, SUPT4H1, MZF1, UBE2C, KRAS, CR1L, SLC39A5, DNAJA1, RNASEH2C, CCDC106, ATP6V0D1, DEF8, SNRPA, ZNF687, KMT2D, CLDND1, RRP36, VPS37C, COA5, C19orf25, TYMS, NPM1, TUBGCP6,
ZSCAN20, INO80, GTF2H2, VEZT, BAP1, MKRN1, TADA1, POP7, TMEM184A, MRPL42, EXOC5, OR4F21, MYADM, CPAMD8, CWC25, ARPC4, CEP135, YEATS2, GAR1, DPPA5, CTBP2, FANCF, INPP4A, DHFR, SLC25A10,
HUS1, OR4C6, SUPT20H, TMEM242, CAP1, BTBD9, PSMG2, GJD4, ADRM1, DHX30, FAAP100, OR2T5, DPH1, GEMIN2, EIF3J, BRD8, COX16, H2BC15, SMAD6, PPP2R3C, TEX2, FANCA, CCT7, TUBA1A, GOLGA8N,
KRT10, KLHL11, USP10, FPGS, ARGFX, CCNL1, DYNLT4, FBLIM1, DMRTA2, LINC02875, TMED8, SFR1, CENPO, KRTAP5-9, FMO1, BCAS2, ATP5PD, TUSC3, ABT1, ORC4, TGFB1I1, TSPYL1, CSNK1A1, VPS16, RARRES2,
UQCC3, NPHS1, ATMIN, STON1-GTF2A1L, SLC25A1, OGA, ACOT12, BNIP1, STN1, IGF2BP2, NASP, TCERG1, NDUFA5, PSMG1, IFT70A, COQ6, PSTPIP1, CDK12, DSCR4, NCKAP1, LSP1, PRRC2A, LEMD2, COQ5, ATL2,
NDUFC1, CYFIP1, MINDY2, ELP4, TUFM, NIPBL, WAC, EED, KNL1, HMGA1, DRAP1, ARRB1, BET1, H2AC13, MTRFR, DLG1, C1QTNF4, FECH, TRERF1, OR7A10, AATF, PPAT, OR1D2, H2AZ1, PARN,
COPS2, CDC26, SLC38A2, SDHAF1, BTF3L4, CYP2A13, OR4E2, NOLC1, CCNE1, RANBP3, DNAJB6, SRD5A3, CLSPN, CHMP4B, RAB7A, GCSH, TEFM, CKS1B, ZNF284, ZDHHC17, EFL1, UBXN4, FANCC, CTAGE9, PTTG1,
PPP1R2, IGSF5, POP4, EDAR, OR51I2, METTL1, TUBA3D, GOT2, SLC25A25, ARL4D, RBM12, TRNP1, MBTPS1, PRR5-ARHGAP8, CFL1, MDH2, TAF13, E2F6, PDPK1, MST1, FTSJ3, DDX21, VPS72, ASB4, EGLN2,
TUBA1B, HTT, SLC4A5, DPY30, DPPA3, NDC1, SLC25A28, CCDC78, LDLR, ANAPC10, HDAC1, MRPL44, TAF12, CHLSN, WDR36, BICDL2, PRODH, ERICH6B, DDX19B, TPP2, TFDP1, CNOT1, ZFC3H1, PPP1CB, H2AC14,
MANF, STRAP, CCDC9, EDC4, PAGR1, RANBP2, MDC1, ZNF382, PTMA, FANCG, MKNK1, TROAP, MAD2L1BP, CACNB3, NUFIP1, TPM2, CEP68, DROSHA, H2AC8, TRIP6, RPIA, FAM133B, DICER1, SLC35G6, PET100,
OR6C6, NPEPPS, ZNF236

Screen: Cell-essential genes in OVK-18
To identify gene hits at an FDR < 0.05, ORCS estimated FDRs for the CERES Avana dataset using customized gold-standard positive and negative sets of genes. The custom positive set included genes essential in at least 90% of cell lines in both the CERES Avana dataset (PMID:29083409) and the 10 lines included in Bertomeu et al. (PMID:29038160). The custom negative set included genes essential in zero cell lines from one of the two datasets and in <=10% of the other dataset.
Cells: OVK-18 (Ovarian Cancer Cell Line)
Setup: Timecourse, 21 Days
Phenotype: cell proliferation
